Genistein
Homo sapiens, Enrichr library LINCS L1000 Chem Pert Consensus Sigs

Set type: genes differentially expressed after treatment with a drug or compound
Resource: https://maayanlab.cloud/sigcom-lincs/#/Download

Up-regulated or higher (245):
RPA3, UNC13B, PEX11B, MFAP3L, GTPBP8, MXRA5, DSE, TMEM9B, DCN, TUBB2B, ITGB3BP, FBXO3, FKBP1B, ZMAT3, ALAS1, SESN1, IGSF3, CADM1, TRMT5, CYB5R1, DDB2, RGS2, TMT1A, SCG5, GOLGA8H,
COMP, CKB, ACTA2, BNIP3, GATM, ABAT, TRIAP1, CENPU, HLTF, TMX4, DNAJC12, ANKRD46, HDDC2, ARMCX6, RFK, PSAT1, WTAP, RIDA, RCAN1, COPS4, MFAP1, TBK1, IFNGR1, NAP1L3, LEPROTL1,
CLU, BDH2, ITM2A, FAH, SH3BGR, ANKMY2, DEFB1, CPB1, CFB, PEG3, DYNLT1, PRKAR2B, ATP2A2, RECK, ACAD8, DIABLO, SCGB2A1, SACM1L, BTN3A1, GCH1, SNAI2, ESR1, ZWINT, ASS1, PCNA,
AKR7A2, SOD2, HDAC2, PLAGL1, COL11A1, GTF2H5, SLC30A1, POP5, ZBED5, PDGFRA, EED, ISOC1, BTG3, MPC1, CHAC1, TXNDC9, SOCS1, TERF2IP, ATF3, IFIT1, AP3M2, IFI27, PNP, RTP4, WDR41,
TMEM14A, PFKM, VTCN1, ALDOC, MRFAP1L1, KANSL2, CXCL10, ENPP4, FASTKD3, PPP2R1B, TRAPPC4, CXCL12, PRAME, GTF2B, UBR7, ABHD10, SMAD1, GOLGA8A, TLE4, SLC25A4, ADD3, DHRS2, PEX3, CIRBP, NUPR1,
LANCL1, CDKN1A, TMEM45A, CBR4, VDR, CDC37L1, CDK1, PDLIM3, CPE, KRT23, CXCL2, BLCAP, BEX4, RANBP6, ADARB1, EAPP, CASP3, SSPN, CLEC2B, IMP3, HPF1, ADAM28, ATP5IF1, SS18L1, POLG2,
ABCD3, SMARCD3, RCN2, BHLHE41, ORC3, TOB1, FBXO21, TBPL1, RBM34, RWDD1, CXCL9, SCPEP1, BTBD3, HPS5, TRIM22, PTN, ASAH1, GSTM3, CXCL14, IFI44, IFI44L, PCYOX1L, BCAS2, IGFBP5, NUP54,
CACNA2D2, SRP54, ALDH2, LUM, LIPT1, IMPA1, IKZF1, DLK1, HMGN3, CHCHD7, TM2D1, CHI3L1, PCOLCE, ATF5, TSNAX, SPINK2, BEX1, CTR9, COX7A1, ID1, ASF1A, FAM162A, ALG6, CXCL11, NTRK2,
FUCA1, LGMN, METTL18, CILP, TIGAR, PPP1R3C, DUOX2, PPIE, TMOD1, LCMT2, JAG1, LCN2, PDGFRL, EEF1E1, POLB, CSTA, PTS, AUH, AKAP11, LAP3, EXOC1, GMPR, GBP1, TMEM70, ENPP1,
OLFM1, ACKR3, TMEM126B, PRSS23, KLHDC2, RBP1, BHLHE40, SAMSN1, CYFIP2, ZNHIT3, TMEM50B, XBP1, MREG, TM2D3, HAMP, GABARAPL1, MT3, ZCCHC8, TENT5A, NDUFB5

Down-regulated or lower (244):
YAP1, JADE2, MAZ, JCHAIN, AXIN1, HPCAL1, PAWR, CBLB, SVIL, FCGR2A, TPM4, KLK11, IMPA2, CDC20, MGAT4B, HMOX1, USP34, ARID1A, CHD1, ADGRG1, ANKRD10, CENPF, FKBP5, FLNA, CHPT1,
AHNAK, RBM47, S100P, ANXA1, ADGRE5, TRAM2, FNDC3B, RTN4, KCMF1, BIN1, MARK4, SCRN1, NEK2, S100A12, SYNJ2, PLIN2, ADGRG6, SPTAN1, NUSAP1, CST1, CHRM3, NDNF, FOXD1, IL7R, TGFBR3,
INSIG1, LYZ, MZB1, CD1B, AXL, CCL18, SFTPB, TNS3, STARD13, ERF, APOLD1, FOXO3, TCF7L2, GAB2, CAPN2, RSF1, RPS4Y1, PTPN12, ALCAM, MKI67, CAV2, NQO1, CD8A, CKS2, MYO1B,
INPP4B, DKK1, AKT3, BCL6, SFTPC, KLK10, LITAF, RCBTB2, BRD4, UBE2S, KIF20A, AGO2, MAP4K4, NR2F2, MEX3D, KLF6, SLC12A2, TSPAN8, RFNG, GNAI1, NRP1, TAGLN2, ITPR3, CRK, VASP,
ANPEP, TFPI2, MEF2C, CCN2, MYRIP, PTBP3, RBMS1, HMGA1, FLNB, S100A11, SFTPA2, FN1, KCNJ15, CD163, CD99, KRT18, STK24, AQP3, JPT1, PRC1, LTBR, PRR7, GPRC5A, PLCE1, CHRDL1,
TPX2, ATAD2, CPA3, ZHX2, SMAP1, RAD23B, CD1E, ASAP1, GNG5, TGFBR2, F2RL1, MDFIC, LDLR, NECTIN3, PERP, BASP1, BAD, IGF2BP3, MSN, RDX, SFTPD, ITGA3, MALL, UBE2C, LAMC1,
COL4A2, TFPI, TACSTD2, NCOR2, UGDH, ALDH1A3, SLC34A2, EIF5A, HOMER3, CYP4B1, KBTBD11, CAV1, ZYX, PTX3, LPP, KLF5, MAPKAPK2, EMP3, DAPK1, ZC3H4, HMGCS1, DPP4, MFAP2, RHOC, THBS1,
GPC3, MYO5A, ITGB4, FBN2, R3HDM4, MICALL1, TNFRSF12A, CLIC1, EGR1, CAVIN3, HDGF, RAI14, OSBPL10, CARD10, FCN1, RAPGEF5, GLIPR1, ASPM, CD93, PKP2, KPNA4, MICAL2, MBD2, RAC2, CEP55,
EIF2S3, PEA15, ADGRE2, PAK1, SLC16A5, NELL1, WWTR1, HSPB1, FCGR3B, TGFB1I1, GATA6, TOX3, KRT7, COBL, ITGA6, DCBLD2, PLK1, SH3BP4, CNPY3, IRAK1, ZFP36L1, GATAD2A, PLIN3, PDZK1IP1, MCTP1,
MKNK2, PIP, FCER1G, FASN, MYH9, ERG, KIF14, SCGB1A1, ERBB2, NME4, TM4SF1, S100A10, MYOF, IGF1R, NOTCH3, PEX6, NPY1R, CUX1, ABCG2
